Tslp Complement-Mediated Methicillin-Resistant Staphylococcus GSE73313 3
Homo sapiens, Enrichr library RNAseq Automatic GEO Signatures Human

Study: GSE73313
Set type: genes differentially expressed between conditions of a GEO RNA-seq study

Up-regulated or higher (250):
ABCA10, ABCA17P, AC006449.1, AC006449.2, AC009022.1, AC009237.8, AC015688.3, AC024592.12, AC083899.1, AC109486.1, AC138035.3, AC138517.4, AC255093.1, ACTBP14, AGAP14P, AKR1D1, AL022067.1, AL513122.2, AL590235.1, ALDH1L2, ALG10, ANKRD61, AP000295.9, APOBEC2, ARHGEF4,
ASMTL, ATAD3C, B3GALT4, BCRP3, BLOC1S1, C16orf95, C20orf204, C2orf80, C4B, C8orf44-SGK3, CACNA2D4, CADPS, CCDC191, CCDC27, CCDC39, CCL22, CCNYL2, CD40LG, CDC6, CDH4, CDK3, CEMP1, CENPS, CFAP299, CFDP1,
CH17-385C13.2, CH507-9B2.5, CHMP1B2P, CICP16, COPS4, CPA4, CRPPA, CTB-52I2.4, CTC-359D24.3, CTD-2021A8.3, CTD-2331H12.8, CTD-2410N18.5, CTD-2574D22.6, CTD-2583A14.10, CTD-3214H19.4, CTNNA2, CXCL10, CYB561D2, DECR2, DLGAP1, DRC1, DRC4, DTNA, DUSP4, DYNLT2B,
EFHD1, EID3, EIF4BP7, ELMOD1, EPB42, EPDR1, EPN2, FAM185BP, FICD, FLG2, FOXO3B, FUT9, FYB2, GALNT15, GGNBP1, GOLGA6L10, GPRC5C, GPX8, H2BC12, H2BC7, H4C14, HMGA2, HPS6, HSFX1, HYAL4,
IFT43, IGFLR1, IGHV3-53, IGKV1-39, IGKV2D-28, IGKV2D-29, IGKV3-7, IGLV2-11, IL2RA, IRF4, JMJD7, KCNJ16, KCTD2, KEAP1, KIR2DL4, KIR3DL2, KLF2P4, KPTN, KRT18P4, KRT18P5, LARP6, LEF1, LONRF2, LRP11, MAP10,
MAP3K6, MASP1, MB21D2, MDS2, MED15P9, MGST2, MNMIP1, MOSPD1, MPPED2, MTND4P26, MTX1LP, NAGS, NDUFA2, NICOL1, NIPSNAP3B, NKAPL, NOL3, NOXRED1, NPAP1P3, NPM1P37, NTN1, NUTM2B, ODAPH, OR51E2, OSR1,
PCDHGA5, PEX10, PEX39, PEX5L, PGBD5, PHLDA3, PIGHP1, PPP1R14BP3, PRDM14, PRLHR, PRSS30P, PRSS40A, PSMA2, PSMD10, PSMD10P1, PTCH2, PTPRG, PTPRVP, PXDN, RGPD6, RGS11, RIMKLA, RNASE4, RNF103-CHMP3, RNF222,
RP11-1012A1.4, RP11-146B14.1, RP11-163E9.2, RP11-206L10.8, RP11-20I23.3, RP11-266L9.1, RP11-321E2.5, RP11-327P2.7, RP11-371E8.4, RP11-411B6.6, RP11-467L13.5, RP11-468E2.2, RP11-544O24.2, RP11-631M6.3, RP11-673C5.1, RP11-717K11.2, RP11-761N21.2, RP11-762I7.5, RP11-831H9.11, RP11-872D17.8, RP11-96O20.4, RP11-995C19.2, RP13-39P12.2, RP3-454G6.2, RP4-583P15.14,
RP4-614O4.11, RP4-635A23.4, RP5-1022E24.6, RP5-1099D15.1, RP5-850E9.3, RP5-864K19.6, RPL12P27, RPS26, RTKN2, SDAD1P1, SIGLEC15, SLC22A11, SLC2A10, SLC9B2, SMIM11, SNX19P2, TEDDM1, TEN1, TERB1, TGFB1I1, THUMPD2, TMEM150C, TMEM158, TMSB4XP4, TNFRSF11B,
TNFRSF17, TNFRSF21, TRIM16L, TRIM61, TRPM3, TSSC4, TTC24, TTYH2, TUBB2A, UGT8, ULK4P1, UQCR11, UQCRFS1P1, URGCP-MRPS24, WASHC1, WDR88, WFDC11, XCL1, ZC2HC1C, ZDHHC8BP, ZNF229, ZNF530, ZNF547, ZNF584, ZNHIT2

Down-regulated or lower (250):
RP11-444E17.6, SH2D4B, AC241377.1, LRRC18, NEDD4L, SMAD1, NPIPB6, IGHV3-11, BORCS7-ASMT, ST18, CMTM8, IGKV1-16, RP11-767N6.2, HOMER1, OMG, TNS2, RP11-47I22.4, GAD2, BSPRY, MIOX, KNOP1P2, TTLL7, NTRK3, AC098614.2, RP11-19J5.1,
KLHL29, PLCD4, SLC13A3, RP11-463D19.2, SPP2, KCNMB4, DNAJC12, GLDN, RP11-82O19.2, KLHL35, DPPA4, ANO7, TXNDC2, PHB1P6, DDX12P, ABCA8, NEURL2, NUTM2D, L1CAM, RP11-154D6.2, OR11A1, STAP2, SLC7A5P2, DMD, NPAP1P2,
IGLV1-47, CLIC5, LRRC19, EPHX4, CYP2S1, NRARP, TENM4, GREB1, RP11-12A20.7, CTD-2319I12.10, SDHAP3, AL513122.1, ZHX1-C8orf76, RP11-32B5.1, PLGLB2, AC004057.1, SHF, CHAF1B, RP11-934B9.3, GUSBP3, ZNF233, KIF16B, AK4, NCAPG, EFCAB5,
ZNF69, AGBL1, MFSD1P1, SPDYE15, PTRH2, RP11-335G20.7, PDSS1, FAXC, FN3K, WASH4P, CD302, SRGAP2D, TMEM105, SSC5D, TGIF2-RAB5IF, ALKBH2, HSP90AA6P, PLD5, GREP1, KLK11, CTSLP2, AC009060.1, ZBTB12BP, CTD-2542C24.2, FAM9C,
SLC30A3, NOSTRIN, CSRP2, SMURF2P1, TEN1-CDK3, FAM156B, SLC5A5, RP11-83A24.1, RP4-673D20.6, RP11-79L9.2, LRP6, SNTG1, LDHBP1, TP53TG5, SH2D4A, SIK1, STON2, AVPR1A, TSPAN7, CHRNA2, SETD9, GOLGA6L7, MNS1, H4C3, GSDMC,
TMIGD3, KIR2DL3, ZDHHC15, C2CD4A, ZNF625, SEC14L4, RP11-428G5.7, PLCXD3, TMEM17, ERCC8, SNX29P1, NID2, AC129492.1, SLC6A4, MGC2752, PTK6, TRABD2A, TP63, MUC20, PABPC1P11, AC255093.2, SLC24A3, JCAD, AMN, ANKRD18A,
MELK, ZDHHC9, RP11-124L9.1, AK3P3, SHROOM3, GP6, RP11-196G11.1, TDRD1, MC2R, KCNQ5, BRI3BPP1, SMIM11B, SINHCAFP3, AC007163.1, SCD5, PMS2P10, AC010240.2, FAM161A, ZNF124, GNRH1, FBLN1, TUBB1, RYR3, NUTM2A, GARIN1A,
PGAM2, TRIM6, SH2D6, SLC22A14, SCN3A, NXPH4, RP11-597D13.7, HHIPL1, HERC2P8, TRHDE, AC010970.2, NT5M, NUTM2E, CECR2, CYP2W1, WNT2B, DRC9, LRP2BP, PDE3A, LPAR4, RP1-13D10.2, REDIC1, TEX22, RP11-77H9.1, SLC16A4,
MSANTD1, FSIP2, CTD-2192J16.15, RP11-542C16.2, RP11-50I19.1, AC009967.3, KIF18A, CH17-260O16.1, AC156455.2, DPP10, NACAD, SAMD12, CATSPERE, RP3-370M22.8, HMGB1P10, LRRC37A6P, LA16C-306E5.2, C9orf152, PSMC1P1, POTEC, THSD4, CDKL3, RSPH10B, ITLN2, TNFRSF19,
RP11-166B2.1, ABCC11, SCFD2, ABI3BP, TIE1, AC012454.4, LCA5L, LIX1, TSNAX-DISC1, C1QTNF3-AMACR, SYCE1L, AC005281.1, RSPH9, PDXP, ARNT2, CTD-2132N18.3, FDX1P1, GFRAL, RP11-561B11.2, AC008686.1, CFAP184, SLC38A2, IGHV4-4, EXD1, HERC2P5
